AE-11-BF25_10uM
Homo sapiens, Harmonizome dataset NIBR DRUG-seq U2OS MoA Box Gene Expression Profiles

Dose=10uM, Pentamidine (Novartis, 4735)

Link: https://pubchem.ncbi.nlm.nih.gov/compound/4735
Set type: drug perturbation
Association: gene-drug perturbation associations by differential expression of gene following drug perturbation
Measurement: gene expression by RNA-seq

Increased expression (10):
- MT2A (metallothionein 2A)
- EIF4EBP1 (eukaryotic translation initiation factor 4E binding protein 1)
- CEBPB (CCAAT enhancer binding protein beta)
- SCG5 (secretogranin V)
- UPP1 (uridine phosphorylase 1)
- KRT18 (keratin 18)
- DDIT4 (DNA damage inducible transcript 4)
- RNF145 (ring finger protein 145)
- CHAC1 (ChaC glutathione specific gamma-glutamylcyclotransferase 1)
- HDAC5 (histone deacetylase 5)

Decreased expression (18):
- ERG28 (ergosterol biosynthesis 28 homolog)
- ACTG1 (actin gamma 1)
- FDFT1 (farnesyl-diphosphate farnesyltransferase 1)
- SCD (stearoyl-CoA desaturase)
- FADS2 (fatty acid desaturase 2)
- TPM1 (tropomyosin 1)
- CLPTM1L (CLPTM1 like)
- S100A10 (S100 calcium binding protein A10)
- MSMO1 (methylsterol monooxygenase 1)
- JPT1 (Jupiter microtubule associated homolog 1)
- ANXA2 (annexin A2)
- AP1M2 (adaptor related protein complex 1 subunit mu 2)
- DHCR7 (7-dehydrocholesterol reductase)
- TMSB4X (thymosin beta 4 X-linked)
- MUSK (muscle associated receptor tyrosine kinase)
- HMGCS1 (3-hydroxy-3-methylglutaryl-CoA synthase 1)
- PLEKHG3 (pleckstrin homology and RhoGEF domain containing G3)
- KRT75 (keratin 75)
